Organism: Homo sapiens
Source: Enrichr library RNAseq Automatic GEO Signatures Human
Set type: genes differentially expressed between conditions of a GEO RNA-seq study

Up-regulated or higher (250):
HS6ST3, OR56A1, AC007325.2, AC234582.1, MUC1, SVIL, CADM4, RPS6KA1, MARVELD3, SLC35F3, KRT17P4, SLC60A1, THEM6, EPS8L1, KRT16P2, SYT12, ARHGAP45, PRODH, CRB3, MDFI, ITGB6, RAB19, RHPN1, KRT3, LRRC56,
RPSAP69, SRMS, ZNF114, FGD2, HMCN2, ARHGEF35, SYPL1, TUBA5P, SRPX2, CHMP4C, OVOL2, PFKFB3, SH3GLB2, PRRG2, EPCAM, ZPLD1, C1orf210, MALL, NAT1, RTKN, DENND2D, KRTCAP3, CLEC7A, OTOR, AP1M2,
GALNT18, EVPL, CYB5A, TMEM87B, TMEM184A, ARRDC1, CPHL1P, DAPP1, SERPINB5, GRIN1, PLEKHN1, STYK1, TSPAN6, ELOVL7, CLDN3, RAPGEF5, TNS4, RGCC, PRSS8, TMCC1, RNF144B, FAM151A, TP63, TPO, ZDHHC23,
CPPED1, HPGD, GPR87, RASSF7, ACP7, KRT16P1, KRT8, FGFBP1, ARC, FXYD3, GPC2, MIEF2, HILPDA, CRABP2, SPTSSB, ARVCF, TMEM41A, MAB21L4, DOK7, PPP2R2D, SSH3, TSKU, AQP3, TMEM141, SPINK2,
TMEM125, GPA33, FGFR2, GALNT15, ZFP62, ENPP3, S100A14, TESMIN, SPATA13, PHLDA2, PPM1H, SLC4A11, CACNA1I, TSTD1, TTLL11, FOXA2, PSG3, LYPD3, TSPAN2, VAV3, DDX11L10, CEACAM5, ARHGEF38, EPHA10, CEACAM6,
AIF1L, SBK1, CDH13, C6orf132, SOWAHD, ARHGAP27, ADIRF, TNFRSF11A, CTSV, TSEN54, PCDHA11, CDC42BPG, BSPRY, ATL1, IGSF9, B3GNT6, HTR4, MAPK13, SYK, SHOC1, DMTN, PDLIM2, GALNT6, KRT16P3, EPPK1,
TMEM62, PDGFB, HS6ST1, FUT3, B3GNT3, MSLN, FAM177B, RLN2, PTGER4, PDXK, PERM1, XKRX, ABHD17C, ELL3, FHDC1, MST1R, UPK3BL1, SPDEF, KRT6A, SGPP2, EOMES, CAPN1, NAALADL2, COMTD1, EHF,
AKTIP, ARHGEF16, IQANK1, SH3BGRL2, SLC26A9, FA2H, GJB2, MYH14, KDF1, EPHX3, ARL2BPP4, FBP1, ACTBP1, DGKQ, STS, ZBED2, DBNDD1, KCNS3, RTN4R, RANBP9, EZR, CEMIP, PRR15L, TNFAIP8, WDR45B,
CSGALNACT1, ELMO3, BICDL2, ZSCAN16, EPHA1, SLC27A2, LCK, ABHD11, CDC50B, SOWAHB, GLS2, BARX2, B3GNT2, SMPDL3B, CAPN13, ATP2C2, PSG6, MCTP2, INAVA, PIK3R3, CHST9, HS3ST1, MYORG, LIMK2, C2orf15,
IL1RN, FAM167A, CAMK2G, TFAP2C, TMEM238, HOPX, IGSF3, KRT8P14, RINL, PITRM1, ACOT11, ANKEF1, PTAFR, HOOK2, SACK1H, TMEM191A, DSC2, LOXL1, PKP3, C1orf116, KCNK5, AREG, CORO1A, TTC22, QSOX1

Down-regulated or lower (250):
ATP8B2, ST3GAL2, IFT172, PLIN2, CUBN, B3GALT1, MTRNR2L12, BEST4, NKAIN3, PTH1R, TRIM74, SCAMP5, MAPRE2, INPP1, CPA3, SPATS2, SYNPO, PTPRQ, ALMS1P1, MEX3B, XIRP2, CNTNAP3B, TPTE, PHYHIP, PRKAR2B,
DDC, GJA3, MMP16, CAP2, PTGER2, GNAO1, DTNA, TXLNB, KLHL4, SLC16A1, PNMA6A, AQP1, PEA15, CFL2, CLDN11, TPPP3, BCO2, NINL, CDH2, ODAD2, KLRG1, MAPK8IP1, SNAP23, IMPA1, ARHGAP23,
TMEM263, CNN3, MAMDC2, ZMIZ1, BFSP1, ECI2, NAP1L3, TTC33, TTLL1, IL6ST, TRPM6, ZFP37, SNX6, AKNAD1, VAMP1, LMX1B, GPRASP2, MRAS, L3HYPDH, FOXP2, AGPAT4, TIGD6, RUNX2, MIR1915HG, SLC30A10,
CHN1, LHFPL2, FSD1L, NBPF8, GOLGA6L16P, ARSK, PRXL2C, VWA3B, TSPYL4, LOX, ISLR, MED24, DDX11L1, UBFD1, PLEKHO1, CHST2, CSDC2, DNAAF9, FAM151B, HSDL1, SERPINH1, DNAJB5, C19orf44, DENND5B, ARHGAP17,
PHF21A, NPAS3, TLN1, P3H1, PPT2, CPA4, KCTD7, ORAI2, AFAP1L1, DCLK2, CHGB, ZSCAN26, RTN1, BNC2, GLI3, APBB1, UST, MYRF, FAM228A, VIM, COL16A1, GPR135, DDX60L, STX2, SLITRK2,
ABCA3, ANKMY2, ANKRD29, LSP1, RP1, SLITRK5, EPDR1, ZNF474, HLX, RNF214, KCNMA1, CREB3L1, CFAP91, FAM193A, UCN2, ERCC1, ARHGEF6, LANCL3, TP53INP2, TAS2R2, RNF216, LIX1L, NBL1, EXT1, ZFHX2,
PKIG, VASH1, ZNF70, FERMT2, FLRT2, BMERB1, PDLIM7, NOVA1, EBF1, STAC, SUPT7L, SRPX, ZNF333, PJA1, DNAJC5G, PPEF1, ALOX5AP, TNIK, CYP4V2, PPP3CC, SCN1B, GLUD2, HIF3A, SELPLG, EVI2A,
TMCC3, DOCK1, SATB2, OTOGL, HEG1, CCN3, RARB, ASPNAT, TMEM158, CCDC50, SLC47A1, ZNF624, ZEB1, PNMA2, VCAN, CLU, WIPF1, COL7A1, ELP5, MSRB3, FAM229B, PMP22, DENND5A, FAM133A, RPLP0P2,
PLBD1, SLC12A4, POGZ, TTC28, CARD6, ELMOD1, SOCS2, SPOCD1, OSTM1, SPATA25, ARL5C, CCDC88A, DYRK3, EFCAB5, PTPN9, GALNT16, FGFR1, WDR35, SCARA5, ULBP1, CLGN, MYBPH, RPSAP44, THBS2, TGFB3,
CHRM4, IKBIP, NOL4L, ARMCX2, ADAMTSL4, A2M, AL360294.1, NRXN1, BATF2, SOX9, TRAM2, DNAH1, DUSP19, DUSP1, BAG2, FRG1CP, SPART, STATH, RP3-403A15.5, UAP1L1, ANK1, NEUROG2, ZC2HC1C, NFIX, NCAPGP2

Set: Determination Combinatorial Epithelial-To-Mesenchymal Emt GSE75487 1
Study: GSE75487
